CTSB
Homo sapiens, Harmonizome dataset CM4AI KOLF21J CRISPRi Gene Perturbation Atlas

cathepsin B. The protein encoded by this gene is a lysosomal cysteine proteinase composed of a dimer of disulfide-linked heavy and light chains, both produced from a single protein precursor. It is also known as amyloid precursor protein secretase and is involved in the proteolytic processing of amyloid precursor protein (APP). Incomplete proteolytic processing of APP has been suggested to be a causative factor in Alzheimer disease, the most common cause of dementia. Overexpression of the encoded protein, which is a member of the peptidase C1 family, has been associated with esophageal adenocarcinoma and other tumors. At least five transcript variants encoding the same protein have been found for this gene. [provided by RefSeq, Jul 2008] (NCBI Entrez Gene Database, 1508)

Set type: gene perturbation
Association: gene-gene perturbation associations by differential expression of gene A following perturbation of gene B
Measurement: gene expression by RNA-seq

Increased expression (219):
GJA4, GNLY, TMEM176B, TMEM176A, MAGEA2, CRB1, KRT27, CRISP1, TMEM191B, GJA10, SCN2B, GPR52, SCG2, GJA3, TMEM212, TMPRSS11F, SLFN11, NKAPL, LRRD1, SLC6A1, USP26, USP29, SKOR2, MUC5B, RLN3,
CLEC5A, CRIP3, TMEM89, SPINK13, OR51T1, GNAQ, ATOH7, BMP3, KCNE1, MOGAT2, ZNF556, PAX7, LYVE1, ADH1B, NEU4, GPR26, LIM2, HCRTR2, SUSD2, PCDH8, MRC1, PRB1, ACKR5, TRAPPC3L, MYH1,
STX11, MLN, TFF2, ADRB1, WDR64, SPATA22, GCSAM, PROP1, ST6GALNAC2, C3AR1, SPMAP2L, ADAMTSL4-AS2, TMA7B, CFAP97D2, GREP1, MPIG6B, MYOCOS, ARX, GBP3, METAP1, RNF183, TFEC, C3orf80, DAO, GHSR,
OR7C1, NXPE4, CLDN9, NKX2-6, CDX2, SLAMF6, KCNT1, PIWIL3, DYNAP, HNF1A, MOV10L1, NPIPB8, LRRC72, OOSP1, IL1RN, C6, FOXI2, IL36G, CRYAA, CIDEA, POU1F1, KLF1, GML, ADAM2, HKDC1,
APOC2, C2CD4A, PCDHGA3, IFNL4, DUOX2, ADGRA1, PCDHGB5, FNDC8, LRRC46, EDN3, SUPT20HL2, CDC20B, DKK4, TNR, CAGE1, MUCL1, DHH, PLA1A, LAMB3, ADAM18, CXorf49C, DKK1, LRRN4, SLC17A1, SRD5A2,
GOLGA8M, RIIAD1, NLRP14, KCNA1, KLK12, SVOP, FGR, TG, B4GALNT1, CTSF, NOBOX, RBBP8NL, FOXF2, OR52N4, NXF2, NUTM2A, RHOJ, ANKRD30A, LST1, LRRC74B, CLEC2B, SSX3, APOL3, ASCL3, PPY,
LPA, TTC36, SDSL, TECRL, SPDEF, PODN, OR56B1, SPACA3, SLC22A9, FAM9B, PRSS55, AGR2, OR13A1, SLC10A5, BTBD16, ARSH, SYT14, PLS3, NHLH2, IFIT3, FAM131A, SLC39A13, KDM5A, PADI4, TTLL11,
TIAM1, ALX3, H2BC21, FIMP1, MORN5, SYCP2, LRRC56, L3MBTL4, FOXP3, RUFY3, E2F7, IRAK1BP1, TCP10L, FBRSL1, H2BC14, MTFR1, UGT8, PID1, USP53, CADM2, GPR143, TUBGCP3, PGM2, XRCC1, DOCK3,
WASF1, ARL14EP, TRIM23, CCDC194, MAX, ZNF589, CYYR1, DNAJC4, RAP1GAP2, RAB40B, RASA3, PRKCZ, SULT4A1, TBC1D2, PMM2, POLR3K, TAOK2, TTC13, ELAPOR2

Decreased expression (78):
BHLHA15, ZFP3, CCL25, CLDN5, LRRC32, CPO, MGST2, CFAP99, DNAH8, LPO, PPP5C, IZUMO4, PRR22, GPR75, ATOH8, BSND, H3C13, CXCR4, GCOM1, TUBB, SMIM10, SMIM45, SMIM30, BTG4, GATA1,
TRADD, DEGS2, H2AC4, SPART, TSSC4, SULT1A1, ELK4, TRMT13, FCER1G, NEXMIF, GIPR, ADSL, FUT4, NISCH, ATP5MF, ARHGEF15, ATP10D, PFKFB4, ABCB5, TADA1, ACP5, PFN1, TXLNA, IQCN, APTX,
OR6A2, KLK10, SF3B6, RPL5, PTPN5, PTN, COX5B, SPC25, ZCCHC3, TBC1D30, RBBP6, IQGAP1, NVL, CFAP69, SHOC2, UTP3, PPID, RPL28, MRFAP1, MRPL44, DPM3, RCOR3, SPTB, RTRAF, COL4A6,
MCOLN1, METRNL, TNIK
